Organism: Homo sapiens
Source: CM4AI KOLF21J CRISPRi Gene Perturbation Atlas, Harmonizome

Up-regulated genes (229):
TMEM212, TCP11L1, UBE2Q2, SLITRK1, SERPINA11, TDRD9, TMEM150B, OOSP1, IL12A, C14orf119, FGFBP1, OPA3, ZNF324B, MEIS1, C1orf87, LILRA5, FNDC8, MUC5B, RNASE6, GJA9, CATSPERZ, MAP3K11, POLR2H, SLC9A6, GPRC5D,
OR4D10, RIIAD1, RHCG, DRC1, KCNJ9, HSPA1L, CAVIN3, ZFP57, TNS4, TMIGD2, TAS1R1, NECTIN4, STK32B, HUS1B, OSGIN1, ZBTB8A, CYP2C19, ZNF180, LARP4B, ST6GALNAC1, SH3TC1, ASAH2, PRDM16, CHAD, LRRC73,
AKR7A2, SLC2A2, ANKRD30B, TRIM60, AVPR1A, ART4, CCNO, FOLH1, SMIM35, AIPL1, KCNJ1, PPARD, SNAPC4, USP26, RTRAF, EDDM3A, CD274, ZNF575, KIR3DL2, ERP44, MS4A2, TMPRSS12, FGL2, EIF4E1B, UBQLNL,
TMEM139, SLC43A1, PLEKHG7, IL1A, THTPA, ELL2, MARCHF11, FAM153A, TMEM121, KCNA1, H3-5, FBXL8, ABCG8, WNT8A, F7, OAZ2, NCOA3, LRP4, CIMIP3, GADD45GIP1, FAM186B, CCL5, USP15, ANKRD30A, ASCL3,
CLRN2, CD79A, OR8A1, IL31RA, PATE4, ZNF648, STYXL2, BTBD7, PRR14L, SYTL5, ATG9A, WEE2, SNX5, ESPNL, OR2A25, CXCR6, ISL2, SMPX, DUSP14, GCNT3, PLEK2, CTXND1, SPATS1, HMX1, DRD1,
MSANTD1, HAL, EVPL, AKR1C2, ASB12, ACOT4, ARMC3, TRIM15, SLC13A5, ICOSLG, GALP, ROPN1L, BCAS1, PCDHGB4, H2BC12, LSM2, TEX36, OR10A3, ZNF654, CACNG2, MEIOSIN, LY9, MZB1, COL17A1, HSF4,
HEATR9, ZNF208, C15orf62, GJD2, PTK6, NTNG1, TEKTIP1, FCRL1, RFPL3, PPFIA1, ZNF556, EIF3L, PRR20G, TREX2, RSPH10B2, TGM4, SECTM1, GPD1, MTM1, CHD5, CFAP299, SIM1, PROX2, SCN2B, CKM,
CELA3B, CA12, SIGLEC7, DTX4, CYP19A1, KIAA1755, CGB7, RLN3, SYNE3, FRG2C, C1orf226, TMEM176A, TXNDC8, OR8D4, KLHL6, ANO2, FETUB, NEUROD2, ZNF334, LEKR1, TAS2R1, C13orf46, TSGA13, CHRNB3, CATIP,
PHYHD1, SRMS, ADGRG1, MSX2, GATA5, MAGEB17, GRINA, ITPRID1, GIMAP2, TM4SF19, ACKR1, OR9H1, RAD52, SLC31A2, MRC2, GRM5, APOBEC4, MTNR1B, ALK, ORM2, FAM90A12, MMP20, SLC25A38, PGBDF, MS4A4E,
OR10A6, DES, GPAT2, ASIC3

Silenced gene: RIT1
